Gene set: tracazolate-4964
Species: Homo sapiens
Database: Harmonizome dataset CMAP Signatures of Differentially Expressed Genes for Small Molecules
Set type: small molecule perturbation
Association: gene-small molecule associations by differential expression of gene following small molecule perturbation
Measurement: gene expression by microarray

Increased expression (98):
MAST3 CSHL1 CATSPERZ TCF7L1 CCND2 DNAH17 KHSRP MAFF CCDC85C DSC3 PCNX2 SRSF7 SAFB LDLRAD4 MARK4 CUL3 SCN10A OVOL2 CHRNB3 RIMS2 SNTB2 INPP5J NPHS2 GMPR CARF
DKK3 ZNF589 FN1 DDR1-DT LPAR4 CCNO ACSL5 TBC1D2 SLC1A7 CAMK2B F5 PRF1 IFIT1 NEFL ICAM1 BAIAP3 MED16 CYP2A6 ARAP1 EPAS1 INHBE CD226 ATP2B4 GYG2 GP6
FRMD4A PTGDS CELP CALCA TRIM15 CEACAM5 SPON1 PKP2 HCG4 BTF3P11 PTHLH COLEC12 TMOD1 EXTL1 PER2 ASAP3 EIF4G2 MIA3 ERG28 KIAA0485 KPLCE SERPINI2 RUFY3 TNFAIP3 C2orf72
GBP1 CRHR2 GRIP2 CHI3L1 MAPK11 FSTL3 KHDRBS3 NBL1 PLXDC1 DUSP6 PAX5 KCNH2 DDIT3 KMT2A CD82 ALDOB RETREG1 ZNF446 VAMP5 ATOSB LAIR1 SEMA6B DGAT1

Decreased expression (97):
- ABHD17B (abhydrolase domain containing 17B, depalmitoylase)
- ACAD10 (acyl-CoA dehydrogenase family member 10)
- ACTG2 (actin gamma 2, smooth muscle)
- BPNT2 (3'(2'), 5'-bisphosphate nucleotidase 2)
- C9orf40 (chromosome 9 open reading frame 40)
- CABYR (calcium binding tyrosine phosphorylation regulated)
- CCDC186 (coiled-coil domain containing 186)
- CDK5RAP2 (CDK5 regulatory subunit associated protein 2)
- CEP70 (centrosomal protein 70)
- CHKA (choline kinase alpha)
- CPSF7 (cleavage and polyadenylation specific factor 7)
- CPTP (ceramide-1-phosphate transfer protein)
- CYP26A1 (cytochrome P450 family 26 subfamily A member 1)
- DCAF13 (DDB1 and CUL4 associated factor 13)
- DFFB (DNA fragmentation factor subunit beta)
- DGCR11 (DiGeorge syndrome critical region gene 11)
- DHX57 (DExH-box helicase 57)
- DNAJC24 (DnaJ heat shock protein family (Hsp40) member C24)
- DNMBP (dynamin binding protein)
- DOCK1 (dedicator of cytokinesis 1)
- EDC3 (enhancer of mRNA decapping 3)
- ELMO3 (engulfment and cell motility 3)
- EPHA4 (EPH receptor A4)
- ERMAP (erythroblast membrane associated protein (Scianna blood group))
- EXOC5 (exocyst complex component 5)
- FAM30A (family with sequence similarity 30 member A)
- FBRS (fibrosin)
- FBXL2 (F-box and leucine rich repeat protein 2)
- FPGT (fucose-1-phosphate guanylyltransferase)
- FRS2 (fibroblast growth factor receptor substrate 2)
- GABPA (GA binding protein transcription factor subunit alpha)
- GATA4 (GATA binding protein 4)
- GDAP1 (ganglioside induced differentiation associated protein 1)
- GJA1 (gap junction protein alpha 1)
- GNA13 (G protein subunit alpha 13)
- GOLGA8B (golgin A8 family member B)
- GUSBP3 (GUSB pseudogene 3)
- H2AC13 (H2A clustered histone 13)
- H2AC14 (H2A clustered histone 14)
- HCFC2 (host cell factor C2)
- HP1BP3 (heterochromatin protein 1 binding protein 3)
- IFI27 (interferon alpha inducible protein 27)
- IFI6 (interferon alpha inducible protein 6)
- IL17RB (interleukin 17 receptor B)
- IPO8 (importin 8)
- KCTD20 (potassium channel tetramerization domain containing 20)
- KIFAP3 (kinesin associated protein 3)
- KPNA4 (karyopherin subunit alpha 4)
- LCP1 (lymphocyte cytosolic protein 1)
- LMCD1 (LIM and cysteine rich domains 1)
- LMNB2 (lamin B2)
- LOC730101 (uncharacterized LOC730101)
- LPXN (leupaxin)
- LRIG2 (leucine rich repeats and immunoglobulin like domains 2)
- LRRC49 (leucine rich repeat containing 49)
- MANEA (mannosidase endo-alpha)
- MDM4 (MDM4 regulator of p53)
- MED9 (mediator complex subunit 9)
- MFSD12 (major facilitator superfamily domain containing 12)
- MMACHC (metabolism of cobalamin associated C)
- MOCS3 (molybdenum cofactor synthesis 3)
- NBAS (NBAS subunit of NRZ tethering complex)
- NECAB3 (N-terminal EF-hand calcium binding protein 3)
- NPIPB15 (nuclear pore complex interacting protein family member B15)
- NPY1R (neuropeptide Y receptor Y1)
- NUDT2 (nudix hydrolase 2)
- OAS3 (2'-5'-oligoadenylate synthetase 3)
- OSMR (oncostatin M receptor)
- PARP16 (poly(ADP-ribose) polymerase family member 16)
- PCBP4 (poly(rC) binding protein 4)
- PLCB3 (phospholipase C beta 3)
- QTRT1 (queuine tRNA-ribosyltransferase catalytic subunit 1)
- RNASEL (ribonuclease L)
- SETD1A (SET domain containing 1A, histone lysine methyltransferase)
- SLC22A4 (solute carrier family 22 member 4)
- SLC25A23 (solute carrier family 25 member 23)
- SLC31A2 (solute carrier family 31 member 2)
- SLC38A12 (solute carrier family 38 member 12)
- SREK1IP1 (SREK1 interacting protein 1)
- STK16 (serine/threonine kinase 16)
- STRN (striatin)
- SUN2 (Sad1 and UNC84 domain containing 2)
- TDRD1 (tudor domain containing 1)
- TNRC6B (trinucleotide repeat containing adaptor 6B)
- TRIM25 (tripartite motif containing 25)
- TUBA3C (tubulin alpha 3c)
- VPS50 (VPS50 subunit of EARP/GARPII complex)
- WDR4 (WDR4 tRNA N7-guanosine methyltransferase non-catalytic subunit)
- XRCC3 (X-ray repair cross complementing 3)
- ZBTB3 (zinc finger and BTB domain containing 3)
- ZC3H3 (zinc finger CCCH-type containing 3)
- ZNF141 (zinc finger protein 141)
- ZNF143 (zinc finger protein 143)
- ZNF16 (zinc finger protein 16)
- ZNF675 (zinc finger protein 675)
- ZNF787 (zinc finger protein 787)
- ZNF862 (zinc finger protein 862)
